Set: CRCGN016_MCF10A.TP53.M_24H:D19
Species: Homo sapiens
Database: Harmonizome dataset Carcinogenome Chemical Perturbation Carcinogenicity Signatures
Description: acronycine 100.63 um perturbation at 24 h in MCF10A.TP53.M (Carcinogenome)
Set type: small molecule perturbation
Association: gene-small molecule perturbation associations by differential expression of gene following small molecule perturbation
Measurement: gene expression by L1000 assay

Increased expression (805):
POLD4, TP53BP2, CHIC2, GLRX, MSRA, PCK2, TICAM1, RGS2, HMOX1, WIF1, LRP10, ST6GALNAC2, SOX4, PTGS2, IL1B, MLLT11, SQOR, CHAC1, PKIG, VAT1, CDPF1, EDEM1, RAP1GAP, NUCB2, TNIP1,
SYNGAP1, IL1A, MINDY1, KCNK1, CCDC92, DNAJB2, AARS1, WIPI1, IL4R, LYRM1, CARS1, SERPINB8, ARMCX3, STXBP1, CRCT1, DUSP4, G0S2, GTPBP2, NDEL1, INPP4B, NIT1, TMEM40, MAPK3, PLAUR, P4HA2,
PPP2R5B, CSNK1E, CORO1A, PRSS8, SARS1, PPARD, ZFP36, KRT16, MVP, SLC6A14, EPHA2, CLDN4, ASNS, ITPKC, SERPINB7, BSDC1, HMGA2, LAMB3, CLDN7, PMAIP1, TIMP2, IL36RN, RELB, PLAU, PRSS3,
TSG101, ZC3H12A, GDI1, GARS1, LOC128125814, ATOSB, PRAF2, CALCOCO1, CCNG2, ERBB3, STXBP2, BNIP3L, S100P, FUT3, MICAL1, SPSB1, EDN1, DLGAP4, GFPT1, SPINT1, HBEGF, MFGE8, ATF3, STX5, DHRS9,
GOLT1B, PLK3, ARHGEF2, LOC127933115, GPR153, CDA, STX4, IRF6, OXSR1, SLC2A10, MTHFD2, SKIC2, MBOAT2, WARS1, RRAS, SPATA2L, OSBPL2, EIF4EBP1, MPST, WDR44, KDM6B, IGF2BP2, CSRNP2, RALA, SH3BGRL3,
BCL10, IER3, AMOTL2, LSR, B3GNT3, PRSS22, KIF13B, RGS20, STAP2, TNFAIP1, TMBIM1, ULBP2, WDTC1, KLK1, PYGB, CSGALNACT2, B4GALT4, MYH9, DUSP14, LAMC2, TCIRG1, UPP1, ST3GAL1, MAP1LC3B, MARCHF2,
DHRS1, TMEM184B, GDPD3, CTSV, MACO1, MBD5, RNF39, DAPP1, KRT23, TERF2IP, ARHGEF5, CYTH2, STX8, ARPP21, TRIB1, HAGH, S100A12, CCDC90B, FOSL1, MAGED2, IL22RA1, FAM131A, SPSB3, AGR2, MMP24OS,
IL36G, ZNF358, PJA1, LYPD3, FNDC4, GABARAPL2, LARP6, MAFG, WBP2, PGAP6, WBP1L, FKBP1B, STX12, CFLAR, DNAJB9, HERPUD1, TMUB2, CAP1, ITFG1, EGR1, MUC13, TRIM8, ARMCX6, KRT6B, OPTN,
DDA1, FOXO4, NECAP2, GPR137B, DHX32, ISG20, TFAP2A, ACOT13, RAB11FIP1, HDLBP, ASAP2, PPP1R11, LCN2, DHRS7, RNF103, PI3, ETHE1, DSG3, WFS1, PGPEP1, CSF3, SLC2A1, CSF2, LAD1, F11R,
PTPN1, YIPF3, JUN, PYCARD, FAM222B, STUM, DUSP8, CANT1, PHF21A, DYNLT3, NFKBIA, USP6NL, PPCS, RFNG, RHBDF1, ZNF365, ADAP1, IST1, SIL1, MAFF, TERT, HMGCL, NCF2, CAMTA2, SSH3,
TRIM13, LIMS2, PPP1R15A, VPS37C, CAMK2N1, TMEM59, RABAC1, KCMF1, KRT6A, MISP, IRS1, KLK10, IFT20, SERPINB1, RAB4B, KIF3B, LRRC32, IL23A, BHLHE40, ERCC1, SERPINB2, PFKFB3, AVPI1, TCN1, GFOD1,
CLIC4, SLC38A1, ANKRA2, SLC9A1, ITGA2, ABHD4, TWF2, ARID5A, TGM1, SERINC3, RABGGTA, DRAP1, ALOXE3, MACF1, VGLL4, TMEM134, AMN, DECR1, EHD1, ECM1, OTUB2, GPRC5A, PCDH1, HSPA13, DBN1,
GNG5, SDC4, TMEM132A, CD55, RAB9A, SQSTM1, SEMA4A, GNL1, MICU1, PHGDH, COL17A1, NMRK1, HCFC1R1, CCS, SPRR2B, BAG6, VEGFC, REM1, CTSB, ITGB4, FAM114A1, RGL2, TNNT2, NFE2L1, LPXN,
CRELD1, STX1A, SLC67A1, ATG13, KDM5C, STN1, CXCL8, RND1, VPS51, CHMP4B, VILL, ANXA9, GMPPA, ZBTB22, TFF1, CACFD1, TAC3, BDKRB2, HSPB1, VMP1, MNT, LMTK1, AMZ2, CLTB, QSOX1,
PLCD1, CTSL, CEACAM6, PLD2, ACADVL, TINF2, VPS52, IL1RAPL1, FRYL, SAP30BP, MAPK7, TPBG, SH3GLB1, ZBED2, SEC24A, UBE2H, INPPL1, STAU1, GABARAP, RUSC2, LRRC8E, PKP1, ABCA12, BCL2L2, GADD45A,
MMP10, MYL6, LHFPL2, FAXDC2, SH3GL1, KCTD5, CDH15, RING1, LOC124906748, PINK1, DDR2, CASZ1, EPS8L1, POF1B, MKNK1, NPC1, TAGLN3, IL17RA, CLDND1, ADRA2B, S100A14, H1-0, DXO, MARK4, STC1,
LGALS4, BEST1, CD2BP2, KLF4, CDK5RAP3, TSPAN31, OS9, ULK1, ATP9A, ZRSR2, RIOK3, KIAA0513, AKTIP, INAVA, CDCP1, ANXA11, FGF9, TRIB3, RRAGC, CPTP, INHBA, ZNF688, UBR4, METTL25B, ITPRID2,
STC2, CLIP1, MTCH1, JOSD1, CDC42EP1, TRIOBP, SLC12A7, JUP, BBC3, BCORL1, CCPG1, STK38L, MUS81, NCK2, SEL1L3, PCGF3, TOP6BL, VPS9D1, DOCK6, ZC4H2, LYPLA1-TCEA1, PRRG1, HEBP2, SNAP29, RAP1GAP2,
HECTD4, YPEL5, COX7A2L, SLC1A4, HPCA, SLC7A11, EEIG1, GSDMB, BMAL2, CCL3L3, NRBF2, PSEN1, CORO1B, RHOG, MYO5A, IRF9, CHST15, MARCHF3, GUK1, SNX6, DIP2C, WNT7A, GPX2, BCL2L1, MYF5,
RHOC, MYO1D, TES, CLCF1, YIPF4, MANF, PYCR1, RTN4, SMIM5, SEMA3B, PTHLH, INSIG2, GIPC1, MTMR11, PHKG2, TRAPPC14, CXCL6, CHPF2, PLEKHB1, SOX10, ALAS1, NR1D1, PNRC1, MBD1, ALS2CL,
STYXL1, GOLGB1, ITGAV, ARFGAP1, MYO1E, F3, LONP1, TMSB15C, RAB6A, LOC107987462, TM2D1, TGIF1, N4BP1, KDM7A, RHBDF2, PDGFA, ELAVL3, MAP4K4, NECTIN2, NDRG1, KBTBD2, RGS16, VAMP8, SLC35B1, WDR26,
RNF19B, ATF4, ARPC2, LUZP1, KRT19, CDKL3, MAN2A1, SULT1A2, LMO2, GPBP1L1, RYBP, PSD3, LY96, TM9SF2, PNKP, CDSN, PGLS, HECTD3, LIF, GABARAPL1, SERPINE1, ANKZF1, OCLN, PLCXD1, EPS8L2,
PNPLA2, TNFRSF12A, ST14, RAB8B, PLSCR3, FOSL2, AK5, DAPL1, STAM, SPEG, LOC124907837, CD74, ORAI3, SLC6A9, DUSP10, UBTD1, CEBPG, STUB1, PRDM1, LZTR1, QPCT, KLF3, UBE2L6, BCL2A1, MMP1,
GRAMD2B, TMEM265, LPGAT1, MED15, CDK2AP2, LCMT1, GJB3, SFXN3, ORMDL2, FIG4, LY6G6C, SEC24C, RIPK2, CALU, COPZ2, DBNDD1, NT5E, RAB25, APOL2, RFTN1, SLC31A2, HS1BP3, OSTF1, DENND1B, CYB5R2,
MIER2, PLEKHM2, MSX2, IFI27, MYL4, PPP4C, KLK6, GPSM3, FEM1C, FYN, FGD6, TMCC2, OLFM4, RNPEPL1, RAC2, EHD4, TM4SF20, RNF187, TNFRSF6B, RUSF1, DDIT4, MKNK2, CACNG3, ATP6V1F, PALLD,
TRIM15, WDR13, CXCR5, SAMD9, FBN2, TMEM53, YPEL1, CES2, RALB, CDKN1C, MMP11, SLC35A3, NDST2, UQCR11, HLA-E, PAOX, RAB32, SDCBP, PIGU, EPS8L3, VPS37B, GCNT3, KRT34, ACVR1, MAP3K20,
CGGBP1, ITPKB, HOOK3, ATXN1, ZNF516, DNAJC1, VAMP4, CEACAM5, CALCOCO2, FHL2, IL33R, COG4, THBS3, ATP1B1, KRT17, CCL20, KLC3, MINPP1, PHYHIP, CTF1, TGFA, JARID2, VPS11, RTL8C, CHRNA2,
KLK5, DGKA, IER2, CDHR2, FUT1, RB1CC1, MOGAT3, IL1RN, SMPD3, PXDC1, RNF44, SLC75A1, SULT2B1, IGF2, MANSC1, HEMK1, TMEM94, GCNT1, CHKB, PERP, STK25, UGT2B28, MMP9, BCL2L13, SPINK4,
BLVRB, MAGED1, DYNC1I2, MYOZ1, SLC30A1, SHMT2, AMPD3, OVOL1, CDX1, TNF, SIAH1, YARS1, MARS1, ADGRD2, TNS4, DNASE1L1, OMG, ATF6, MRAS, MUC2, TMEM127, IFRD1, NADSYN1, ADAM17, TMEM214,
SCAND1, KRT8, PLEK2, WBP4, RAB31, TNFRSF1B, GDPD5, ERC2, CLIP4, TESK1, FBRS, ACTR3, CHMP5, RNF122, PFKFB4, CD63, DUSP5, CEACAM1, RBP4, ANXA1, SULF1, MAPK13, GBA1, SLC28A3, HDAC9,
MYH14, BBLN, LRRC42, ITGB2, NARS1, SPRR1B, MST1R, CNPPD1, PLEK, COXFA4, SLC12A6, LOC114841035, COPB1, APOL1, TUFT1, EIF4G3, TMPRSS4, JCAD, DAAM1, PPL, RMND5B, IL15RA, RELA, VSIG2, TRIM49D2,
INF2, CDYL, UBA1, MXRA5, CDC34, NAA60, ITM2C, TRADD, IRF7, CDR2L, DNAJC4, CHMP1B, RHOQ, YIPF6, MYL6B, JMJD1C, RAB17, SEPTIN5, ALOX5AP, PDE6D, TINAGL1, TEAD3, SOX15, WSB1, MYO6,
TAFAZZIN, SRP14, ARMCX1, DDAH2, HGSNAT

Decreased expression (958):
CDC20, PCNA, MSMO1, UBE2C, CCNB2, MCM3, KIF20A, STMN1, PSRC1, CCNA2, PLK1, TOP2A, HMGCS1, POLE2, KIF14, CDK1, AURKB, SUV39H1, BIRC5, KIF4A, KIF15, MYBL2, MCM10, KIF11, TSEN2,
PARP1, CD320, TTK, INSIG1, HOXA5, CDC45, DLGAP5, CDC25B, CCNF, CDC6, TRIP13, DEPDC1, ASPM, SPC25, DNTTIP2, ERCC6L, PSMG1, NEIL3, SH3D19, NUSAP1, NCAPH, KIF18B, PARPBP, TSC22D3, UBR7,
CENPA, SPDL1, CDCA3, LBR, EZH2, KIF23, OIP5, DCK, CDCA8, AURKA, DBF4, FBXO5, NCAPD3, FDFT1, RACGAP1, HJURP, ASF1B, MAD2L1, PARP2, TMPO, CEP55, TIPIN, MCM6, CISD1, YKT6,
RFC2, NEK2, MCMBP, PRPF4, UTP20, BRCA1, KIF18A, BZW2, DTL, NDC80, G3BP1, GINS2, NUP133, FOXM1, MRPS2, SCARB1, LRIG1, FANCI, PBK, NOLC1, ASCC3, TROAP, SHCBP1, UQCR10, BRIX1,
CENPN, TACC3, NUP85, PAXIP1, RFC3, NUP155, SMC4, CCNB1, FIRRM, NCAPD2, SESN1, PSIP1, MPHOSPH10, SPAG5, UNG, FEN1, USP1, ABCE1, SNRPF, HMGB2, NCAPG2, PRC1, MIS18A, WDR3, ZSCAN5A,
OXCT1, NAT10, MYC, DNMT1, CYP51A1, ENTR1, MKI67, CDC25C, ADRB2, GPATCH1, NSDHL, MCM7, VRK1, POLR3K, TPX2, NAA15, NUP93, EXO1, ANAPC1, DPH2, CLN6, GINS1, TMEM97, NOL8, HAT1,
FAM216A, RRS1, DHX29, NOP16, DKC1, CENPE, TFAM, MPHOSPH9, MCM4, SRSF2, CHAF1B, ZBTB24, SNRNP40, GEMIN2, PGRMC1, GTSE1, NASP, HMMR, UXT, PIMREG, CYCS, IDI1, CDCA4, DHCR7, GEMIN4,
RPP40, CENPM, CENPU, HADH, SKA1, CDK4, FBL, GINS3, FASTKD3, BORA, HMGN2, DNA2, LMNB1, SUPT16H, CDC7, POLR1A, HNRNPM, POLR2I, TRIM28, HSPA1A, TRMT5, RPP25, SYPL1, FXN, PLK4,
URB2, ANKRD10, UNC119B, CDC25A, PFAS, EBNA1BP2, SLC1A3, TRAIP, POLR1G, PTGES3, HMGCR, CDKN3, ARHGAP11A, TK1, DSN1, PCCB, RUVBL1, XRCC6, PCLAF, SOAT2, CCDC86, CENPI, ATAD2, TSPAN3, NFYB,
DSCC1, LSM6, MCM5, ZWILCH, PUS1, PRPF31, RBL1, C1QBP, EXOSC9, PDCD5, ATF5, CENPF, SUMF2, CDC23, HMGB1, AUNIP, DFFB, CHAF1A, POLE3, GNPDA1, TCTN3, SLC5A6, SLC25A13, NUP37, NUP43,
PYDC1, NUP160, GCFC2, DHX57, SNRPA1, HEATR3, TWNK, SPPL2A, RBM14-RBM4, CIAPIN1, RAD51AP1, CTNNAL1, ZNF180, RIOX1, DUT, PDSS1, ACOD1, PMS1, ANP32A, PAK1IP1, PAICS, PA2G4, NOP56, KANSL2, UBE2S,
ZNF146, ISG20L2, RFC5, MRPL12, RXYLT1, PAFAH1B3, SNRNP25, TCERG1, WDHD1, FKBP5, ELAC2, ITGAE, MRPS34, ANP32E, ORC6, SLC25A10, COQ3, CHEK1, YEATS4, ZWINT, PUS7, IPO4, GPD1L, HACD3, BLM,
ITGB3BP, MELK, RPUSD2, KIF22, TIMELESS, CKAP2, AHSA1, RFWD3, NUFIP1, CLPX, GALNT11, ZNF45, MSH2, AK8, WDR12, TRA2B, BLMH, COA7, ZFP30, TFDP1, ENOPH1, PMPCA, SCML2, RRM1, CCT3,
HSPA8, RFC4, SHQ1, CDT1, DDX1, ACLY, HSPE1, MRTO4, ALDOC, GTF3C4, DTYMK, POLA1, PEX3, TIMM9, SAE1, SQLE, EIF4A3, SRSF3, ZNF227, WDR77, INTS14, TUBGCP5, TAF5, CKS1B, GALP,
NPR2, BUB1B, HSPD1, ECH1, SNRPE, XPA, TTI1, FANCC, CBR1, SIGMAR1, NUP205, SARS2, OGFOD1, EXOSC2, RNASE7, UBIAD1, ZMYM1, CHRNA5, DCAF17, WDR43, STIL, FUS, NDC1, USP39, POLE,
MTA2, GCSH, COQ2, POLD1, SDHAF3, PHB1, QTRT2, BUB1, DHCR24, POLA2, CSE1L, TSPAN4, RRM2, JPT2, TIMM8A, SRSF7, ICE2, H2BC12, MRPL3, RRP1B, EIF2B1, PALS2, ABCC4, BCS1L, UCHL5,
TIMM10B, NDUFB6, CASP8AP2, MBIP, DLAT, PRCC, METTL8, SEC23IP, CCT7, CEP192, COL4A2, LSM2, ZNF274, SRMS, GTF2A2, ADI1, RNPS1, SCML1, SLC25A12, FOXRED2, KIAA0586, SLBP, ARHGAP19, CCT4, AIFM1,
DONSON, NETO2, SYBU, CEP83, PSMC3IP, TUBGCP3, WARS2, PMCH, FRAT2, MIS18BP1, MAK16, TTC27, MEPCE, HERC5, ZDHHC6, SLC37A4, RBM28, SLC19A1, CSTF2, HELLS, RRP9, GALNT14, MTO1, FBXW2, TTF1,
NCAPG, GRSF1, XPO1, CASC3, THUMPD2, LIAS, MDN1, TMEM33, RMI1, RFX7, CCT6A, EXOSC5, B4GAT1, U2SURP, REV3L, HMGB3, DDX46, RAD54L, MYO19, PPP1CC, CHORDC1, MRPL46, UTP18, ECHDC1, PTTG1,
CEBPZ, CHCHD7, ORC5, SNUPN, HDAC2, INTS7, POLR2L, SRSF1, TP53RK, PYCR3, APPL1, TATDN2, HEATR1, ICE1, GART, DROSHA, RDH11, BAG1, RITA1, TMX1, ISOC2, TCOF1, NPM3, DNAJA1, ALDH9A1,
DCTD, SNRPD2, COASY, COL4A1, BRCC3, LSM5, PWP2, TMEM109, SLC7A6, STARD7, CBX3, ZNF200, EML4, CDK6, LAS1L, ZNF551, H2AX, KIFC1, POLK, QTRT1, TARP, PGAM4, RPP30, ACTR6, RAN,
BCLAF1, PRMT3, TDP1, ORC3, EFEMP1, RUVBL2, ZNF559-ZNF177, SUV39H2, DNAJC2, NAE1, POLR2D, DHX9, PRPS1L1, RAB33B, NOL11, DDX19A, MAP7D3, HOXA7, PSMA4, TMX2, TFB2M, TMEM147, MBNL1, UBE2G2, PRMT1,
MDC1, ISOC1, DHFR, EIF4E, LSM3, NDUFAF7, DARS2, FJX1, PTCD3, SETD6, SCD, IPO9, COX16, IFRD2, PCF11, POLR3B, GPN3, SACM1L, TUBGCP4, WASF3, CWF19L1, ELAVL1, GNL3, FASTKD2, HNRNPA2B1,
GLB1L2, USP19, TBP, RANBP6, SHMT1, BARD1, E2F8, NUP98, IPO5, SNRPD3, CPNE3, MGA, CPAP, ZBTB35, HNRNPR, NUBP2, NDUFA8, CENPC, METTL16, ASF1A, WDR73, CCT5, LARS2, RPIA, PIK3R4,
SLC27A5, HSPA14, TEDC2, PSMD5, PTMA, RAD51, MRPS11, NOL9, PPRC1, TEX10, TBC1D10C, MAP3K4, DHODH, CSTF2T, CKS2, MRPS27, OXA1L, RIOX2, CCDC47, NOC3L, KAT2A, PRKDC, MRFAP1L1, TMA16, UMPS,
WDR62, GTF2H4, DEK, CCP110, MLF1, SLC25A32, HNRNPF, MPZL1, PUS7L, NT5DC2, POLR1E, MCM9, HNRNPD, PRPF39, POLR1F, MSH6, TKT, IDH3A, BLCAP, PPP2R3C, FASTKD5, NCBP1, DNAJC5, HSD17B10, NLE1,
CSTF1, CEP43, LSM4, MCAT, AARSD1, SF3A3, NOP2, KPNA2, UBXN8, LOC102724594, RLIG1, POLR2F, DCLRE1A, SETMAR, TOE1, ASTN2, ATAD5, NDUFAF4, LSM12, CAPN7, CENPQ, RSU1, MRM3, SOCS5, KIF20B,
CTCF, LAMC1, PDE3B, FAM111A, UTP3, CHST10, ZNF813, CNTRL, MRPS17, TXNL4B, EXOSC8, NDUFS3, CLU, CRY1, KNTC1, NUP62, PRR7, DNAJC15, SOAT1, SIVA1, DNMT3B, ZNF443, SLC35F2, RABEPK, YARS2,
POLD2, DDX39A, SYNCRIP, ALG3, FANCA, GAR1, HAUS7, GTF2H5, REXO4, CEP72, TP53, PPIH, STEAP3, EIF3B, PDCD11, CPSF6, ZNF35, TUBB4B, TUBG1, CDC40, NEMP1, MEMO1, DBI, SRSF10, UQCRFS1,
SLC25A2, FAF1, MOCS3, ODF2, SERBP1, OXSM, MSTO1, ERG28, WDR74, POLR1D, ZNF263, BUD23, SLIRP, SMC3, PSMA2, RRP15, CTPS1, FASTKD1, NUCKS1, MOCS2, NOAZFP, CDKN2C, TMEM70, ATP5F1B, ACSL3,
UBA2, KIT, MRPL17, TRAM2, SURF2, URI1, DEXI, NUP107, OSGEPL1, MVD, METTL13, LAPTM4B, PCOLCE2, ESF1, CENPS-CORT, BOLA1, GIMAP6, GLOD4, MTIF2, PCMT1, MTHFD1, ROS1, CEP76, SAP30, PIP4K2B,
ZNF83, TCTN1, BUB3, THOP1, HNRNPU, RBM25, XPO4, PNN, FCF1, CTR9, NRF1, DPYD, TCP1, ECT2, TMEM177, FASTKD4, GLRX5, TUBA3E, ATP5MC3, TRMT61B, PPP2R5D, SERPINA2, ABCF2, SDHAF1, GPSM2,
DDX54, RCAN2, FZD7, TRAP1, SLC22A4, NAP1L4, ZNF544, CUTC, WDCP, PRPF19, C2CD5, APIP, RPGRIP1L, CCDC15, NARS2, SDHB, ARMCX5, DDX28, TMEM185B, ANKRD17, RAD54B, IPO8, RANBP2, LRPPRC, THAP11,
NUP42, NKAPD1, DHX15, NPC2, DNAAF2, PALB2, AQR, PWP1, IFITM3, TRAPPC4, RUSC1, HOXA10, CCNH, AP5M1, PSME3, TYMS, NOC2L, TSEN34, SET, CUL4A, ZNF324B, RTRAF, CCNG1, COA1, TRIM68,
PXMP4, HAVCR1, TGFB3, PRKAG2, KDM5D, MNS1, PIERCE1, PUM3, UTP14A, HNRNPA3, MTERF3, POP7, HLTF, NVL, HSPA4L, OAS3, EIF5B, DDX3Y, DCAF15, NELFCD, TOMM40, FAT2, COIL, CSTF3, MAGEA4,
HOXA2, RBMX, CUL1, GOLM1, EED, MAGEA1, ARIH2, ARL6IP1, MTPAP, TMEM38B, ZNF211, TIMM13, SMARCD2, AFG3L2, BMS1, PNPLA3, PAXBP1, IPO7, UBE2M, NIP7, SMCHD1, ABCA3, COPS5, ADSL, GINS4,
NOP14, KLK2, WDR91, SORD, VBP1, APEX1, FOXN2, LMBR1, MTREX, SUZ12, CCDC59, LDLR, LDHD, WDR76, E2F6, SNRPG, TRMU, XPO6, LOC128966622, SMARCC1, SSBP1, SNRPA, DYRK3, ASTE1, SNU13,
NUS1, TRIP6, NOC4L, ZNF510, FASN, SIGLEC1, INTS5, PRIM2, VDAC3, ACO1, ACACA, NLRP2B, DPY19L1, TOPORS, SNRPB, TEFM, GRAMD1B, RWDD1, CADPS2, LIMD1, CACYBP, PRMT5, COQ8A, DDX49, SMYD3,
PHTF2, BAG2, NPL, WDR70, AIMP1, ELP4, GEMIN6, TRIAP1
